Organism: Homo sapiens
Source: Harmonizome dataset Tahoe Therapeutics Tahoe 100M Perturbation Atlas
Set type: drug perturbation
Association: gene-drug perturbation associations by differential expression of gene following drug perturbation
Measurement: gene expression by RNA-seq

Increased expression (100):
SCD, LRBA, SEMA3D, RAD51B, HSP90AB1, TENM3, COL5A2, ZNF608, MCL1, RPL31, P4HB, HSP90B1, RERE, PCBP2, FAT1, AGAP1, HNRNPA1, PDIA3, NPM1, ZBTB20, PKM, HSPA9, CTNNB1, APLP2, RCC1,
SFPQ, WNK1, LCOR, LDHA, DDX3X, ENO1, RPL37A, CDC42BPA, HNRNPA3, TJP1, FNDC3B, NRDC, IGF2, TCP1, INTS6, KTN1, ITGB1, BAZ2B, SET, HHIP, HDAC4, ARHGEF12, CALR, LDHB, PLEC,
HERC4, PTPRG, PRKAR1A, TAF15, RPL3, RPS3, CMIP, FAM193A, NSMCE2, USP9X, ZSWIM6, TNRC18, NFAT5, DST, PDIA6, DSCAM, NFIB, PUM1, USP47, HUWE1, HNRNPDL, ASPH, AHCYL2, EIF2AK2, UQCRB,
ADAMTS6, ACSL3, SKIL, UBAP2, KDM4C, AKAP9, RPS18, UACA, UBE3A, DYNC1H1, MAML3, AUTS2, MYL6, USP34, WDFY3, N4BP2L2, COPB1, NEDD4L, ANKS1B, HSPD1, AKT3, CNOT3, C2orf42, EIF1, SCFD1

Decreased expression (100):
GAPDH, SHROOM3, RPL11, TMSB10, RPS24, NAP1L1, WSB1, RPL12, RPS21, HMGB1, RBPJ, KHDRBS1, IFI6, CTNNA2, KDM3A, TXNRD1, RPL34, HSP90AA1, RPL26, MYL12B, CDH18, CENPF, EIF4A1, GAB2, H1-0,
SOX4, EIF4G3, STAT1, ENAH, FAM162A, RPL18, PRKRIP1, CENPE, RPL28, RPL30, ZNF217, RPL32, APBB2, ZMYM2, MT2A, RPLP1, RPS28, SLIT2, TBC1D32, ANKRD1, RPL19, RPL13A, PPFIA1, ARL6IP1, TENM2,
TUBB, MAP3K2, MIS18BP1, RSL1D1, MYL12A, KIAA1958, CAVIN1, HMGB2, UBR5, KIAA1328, TMEM41B, ARID2, RPL17-C18orf32, RBM25, BRWD1, ANXA2, SBF2, KMT2C, MARCHF6, MIPOL1, ITSN1, RPL36A, H3-3B, RPL14, BRWD3,
DNAJC1, RPS4X, NEBL, SEPTIN7, SMCHD1, NSD3, RPLP2, FOXO3, PDE4D, AP3B1, RFX7, LCORL, PHACTR4, PHIP, RPS15, ARB2A, RPL36, PABPN1, WDR45B, RPS6, ARHGAP32, POGZ, HNRNPD, ZFP36L1, RRBP1

Set: Bestatin (hydrochloride)_C-33 A
Bestatin (hydrochloride) perturbation in C-33 A cell line (Tahoe Therapeutics)
